ajmaline-7484
Homo sapiens, Harmonizome dataset CMAP Signatures of Differentially Expressed Genes for Small Molecules

Set type: small molecule perturbation
Association: gene-small molecule associations by differential expression of gene following small molecule perturbation
Measurement: gene expression by microarray

Increased expression (100):
- ADPRM (ADP-ribose/CDP-alcohol diphosphatase, manganese dependent)
- AFAP1 (actin filament associated protein 1)
- AIM2 (absent in melanoma 2)
- APC (APC regulator of Wnt signaling pathway)
- APOC1 (apolipoprotein C1)
- AQP3 (aquaporin 3 (Gill blood group))
- ARHGDIB (Rho GDP dissociation inhibitor beta)
- ARID1A (AT-rich interaction domain 1A)
- ARMH3 (armadillo like helical domain containing 3)
- ATP10A (ATPase phospholipid transporting 10A (putative))
- BEGAIN (brain enriched guanylate kinase associated)
- BMP2K (BMP2 inducible kinase)
- CADM4 (cell adhesion molecule 4)
- CAVIN1 (caveolae associated protein 1)
- CD83 (CD83 molecule)
- CDON (cell adhesion associated, oncogene regulated)
- CLCN7 (Cl-/H+ antiporter 7)
- CLTA (clathrin light chain A)
- CPA4 (carboxypeptidase A4)
- CXCR4 (C-X-C motif chemokine receptor 4)
- DLX4 (distal-less homeobox 4)
- DMC1 (DNA meiotic recombinase 1)
- DSCAM (DS cell adhesion molecule)
- DST (dystonin)
- DZANK1 (double zinc ribbon and ankyrin repeat domains 1)
- ENTPD4 (ectonucleoside triphosphate diphosphohydrolase 4)
- FAM204A (family with sequence similarity 204 member A)
- FLOT1 (flotillin 1)
- GAR1 (GAR1 ribonucleoprotein)
- GID4 (GID complex subunit 4 homolog)
- GNG4 (G protein subunit gamma 4)
- GPR153 (G protein-coupled receptor 153)
- GSK3A (glycogen synthase kinase 3 alpha)
- HAND1 (heart and neural crest derivatives expressed 1)
- HEXA (hexosaminidase subunit alpha)
- HLCS (holocarboxylase synthetase)
- HOXB5 (homeobox B5)
- HTR1E (5-hydroxytryptamine receptor 1E)
- IFIT5 (interferon induced protein with tetratricopeptide repeats 5)
- IGFBP3 (insulin like growth factor binding protein 3)
- ITPR2 (inositol 1,4,5-trisphosphate receptor type 2)
- JUN (Jun proto-oncogene, AP-1 transcription factor subunit)
- KITLG (KIT ligand)
- KMT2A (lysine methyltransferase 2A)
- LAMB1 (laminin subunit beta 1)
- LAMP1 (lysosome associated membrane protein 1)
- LRP2 (LDL receptor related protein 2)
- LRRFIP1 (LRR binding FLII interacting protein 1)
- MAP2K5 (mitogen-activated protein kinase kinase 5)
- MAP9 (microtubule associated protein 9)
- MCF2L (MCF.2 cell line derived transforming sequence like)
- MDM4 (MDM4 regulator of p53)
- MICAL3 (microtubule associated monooxygenase, calponin and LIM domain containing 3)
- MKLN1 (muskelin 1)
- NDE1 (nudE neurodevelopment protein 1)
- NF2 (NF2, moesin-ezrin-radixin like (MERLIN) tumor suppressor)
- NFKBIB (NFKB inhibitor beta)
- NMT1 (N-myristoyltransferase 1)
- NTRK2 (neurotrophic receptor tyrosine kinase 2)
- PARD6B (par-6 family cell polarity regulator beta)
- PCDHGA8 (protocadherin gamma subfamily A, 8)
- PDE4A (phosphodiesterase 4A)
- PDE4DIP (phosphodiesterase 4D interacting protein)
- PIP5K1C (phosphatidylinositol-4-phosphate 5-kinase type 1 gamma)
- PKD1 (polycystin 1, transient receptor potential channel interacting)
- PRODH (proline dehydrogenase 1)
- PTGDS (prostaglandin D2 synthase)
- QKI (QKI, KH domain containing RNA binding)
- RHEB (Ras homolog, mTORC1 binding)
- RHPN1-AS1 (RHPN1 antisense RNA 1)
- RSL1D1 (ribosomal L1 domain containing 1)
- RXRB (retinoid X receptor beta)
- SDHB (succinate dehydrogenase complex iron sulfur subunit B)
- SIRT3 (sirtuin 3)
- SLC24A3 (solute carrier family 24 member 3)
- SLC25A17 (solute carrier family 25 member 17)
- SMARCD3 (SWI/SNF related BAF chromatin remodeling complex subunit D3)
- SP100 (SP100 nuclear body protein)
- SP140L (SP140 like nuclear body protein)
- SPN (sialophorin)
- SUGP1 (SURP and G-patch domain containing 1)
- SYNJ2 (synaptojanin 2)
- TAOK2 (TAO kinase 2)
- TAPBP (TAP binding protein)
- TDRD1 (tudor domain containing 1)
- THBS3 (thrombospondin 3)
- TMC6 (transmembrane channel like 6)
- TMEM242 (transmembrane protein 242)
- TNS2 (tensin 2)
- TOP6BL (TOP6B like initiator of meiotic double strand breaks)
- VAMP5 (vesicle associated membrane protein 5)
- VEGFB (vascular endothelial growth factor B)
- VIPR1 (vasoactive intestinal peptide receptor 1)
- ZBED1 (zinc finger BED-type containing 1)
- ZMIZ2 (zinc finger MIZ-type containing 2)
- ZNF211 (zinc finger protein 211)
- ZNF280D (zinc finger protein 280D)
- ZNF324 (zinc finger protein 324)
- ZNF350 (zinc finger protein 350)
- ZNF767P (zinc finger family member 767, pseudogene)

Decreased expression (97):
ARMC6, ACSS3, UBXN6, TRAF2, FANCC, ULBP2, ADGRE5, FBXO31, LOC202181, ANKEF1, CHKB, STBD1, KDM7A, CEBPA, NBEAL2, UBIAD1, DGKD, XYLT2, DFFB, GCHFR, ANKZF1, RNF123, CD82, ZNF134, HOXC10,
PYCR3, TPCN1, CRELD1, CEP85, SCHIP1, WDCP, ANXA1, APLP1, STK25, H3C2, FAM184A, TRAPPC6A, DOCK1, CTNNBIP1, ABCC6, SCML2, MUC3A, MXD3, HDAC4, PLEKHA1, PARP12, PTCD1, OR7E47P, ZMAT5, KLF11,
RTL10, WDR19, SLC9A8, TAP1, PAIP2B, SUZ12P1, CTC1, TKFC, DVL1, ZNF668, RAPGEF6, GAB2, LINC03124, HLA-DRB1, FGGY, KLHL36, OBI1, CHST10, FGD1, ELOVL4, ERO1A, NACA2, CCNO, SLC20A2, HS3ST3A1,
ZCWPW1, GIT1, GPR19, TMPRSS4, BBC3, RNPEPL1, LGALS4, LIMS2, AMT, NHERF2, CCP110, ADCY6, DYSF, IFT70A, QTRT1, WDR4, CPTP, ZC3H12A, VPS39, TUBA3C, ZSCAN26, LIG4
